Multiphasic Coordinated Numerous Esrp GSE76222 1
Mus musculus, Enrichr library RNAseq Automatic GEO Signatures Mouse

Study: GSE76222
Set type: genes differentially expressed between conditions of a GEO RNA-seq study

Up-regulated or higher (250):
Zfp532 Zbtb8os Lhx6 Zbtb34 Smarca5 Gm9742 Trim2 Pde12 Myef2 Map7d2 Itgb3bp Ddx10 Gemin6 Ak2 Mycn 4933427I04Rik Ggct Elac2 Crmp1 Cacybp Spry4 Zfp819 Zfp423 Mid1-ps1 Trip13
Sox1 Kcnk5 Cyp2b23 Mllt10 Lta4h Tle4 Brca2 Etv4 Ajuba Zfp868 Fancl Ube2c Gm10221 Serpina3m Riok1 Dgkz Kdm2b Gm14308 Nucleolin Sf3b3 Insyn2b Shld2 Kbtbd7 Tomm40 Usp1
Tasor Umps Zc3h8 Zfp740 Aspscr1 Gab1 Spin4 Bend4 Orc2 Zfp936 En2 Rundc3b Ranbp1 Ccne1 Zfp125 Ermp1 Rbm12b1 Rarg Kbtbd6 Exoc3l Fam111a E2f8 Trps1 Nat8f4 AI467606
Zmym1 Mrpl16 E2f2 Scn3a Hsp90ab1 Sumo1 Thtpa Clns1a Xpo4 Zfyve28 Tubb3 Catsperz G3bp2 N4bp1 Erf Etf1 Tuba1b Fgf15 Mcm2 Pou4f1 Aven Lyplal1 Tenm4 Hus1 H2-T3 Shq1
Stmn2 Gm12591 Pbrm1 Cip2a Tyms Slc47a1 Impdh2-ps Fam169a Jpt2 Gpalpp1 Zfp988 GM17402 Srsf1 Smarcad1 Dek Rnls Slc39a14 Cyb5b Bnc2 Dzip3 Chchd2 Lef1 Prcd Dock3 Rfc5
Akap11 Gm29793 Vsig2 Aggf1 4932414N04Rik Map10 Lhpp Rab4a Zfp958 Usp5 Or8d4 Stmn1 Sox18 Acad9 Ttc29 Armc6 Atp10d Phb1 Apoa2 Slc29a4 Cdx1 Clec16a Cdx4 Adnp Skida1
Rab39b Gm9923 Angptl4 Heatr3 Zfp961 Cgas Nup133 Ipo7 Dpp4 Supt16 Ccnb1ip1 Isoc2a Snrnp40 Arxes1 Hjv Syncrip Pcdhga8 Sntb2 Enox1 Gm16503 Rps6ka6 Aspm Eif4a1 Rbm8a Cyp2j13
Slc25a15 Slc6a1 Tmem47 Chd9 Pnp Hirip3 Cd3d Dynlt1b Hikeshi Drc7 Erhrt-ps Nod1 Sema4a Polr3b Msantd3 Ppia Oxnad1 Bms1 Tekt1 Dut Cse1l Parg Nrgn Zic3 Polr1f
Gbx2 Pax6 Gins4 Clstn3 Slc38a5 Gm20939 Esam Gmps Hira Ctxn3 Hars1 Sh3bgrl3 Acat2 Serbp1 Ppp4r1 Tdh Heatr1 Zfp600 Pla2g10 Mtcl3 Pirt Gm10330 Ngfr Nefh Gm3052
Pnp2 Zfp473 L1td1 Lifr Zmat4 Tcf15 Rpl39l Mageb10-ps Pou5f1 Piwil2 Gm10123 Zfhx2 Set Slc15a1 Zdhhc15 Gm20605 D16Ertd472e Rnf168 Mtrf1 Fam185a Srsf3 Wdr55 Rex2 Sall1

Down-regulated or lower (250):
2300009A05Rik, 5031439G07Rik, A730049H05Rik, Acox3, Acta1, Afap1, Ago4, Ahnak2, AI661453, Akna, Akr1e1, Akt1, Aldh16a1, Anxa4, Apbb2, Apobr, Arfgap3, Arpc1b, Arsa, Asb8, Atf7, Atp11a, Atp8a1, Atrnl1, B4galt1,
Bace1, Bach1, BC022687, Bmp3, Btg1, C1qtnf6, Ca12, Ca13, Cat, Catsperg1, Ccdc159, Cd63, Cdcp1, Cdo1, Celf2, Cemip2, Cep170b, Cerk, Chid1, Clcn5, Cldn4, Cldn6, Clic1, Cpeb2, Crym,
Csrp1, Ctsa, Ctsl, Ctsz, Cuedc1, Cxcl10, Cxcl16, Cyb5r3, D2hgdh, Ddit3, Dmkn, Dnaaf9, Dnm1, Dsc2, Dynlt1-ps1, Elmo2, Eno2, Enpp5, Eps8l2, Esrp1, Eva1c, Eya1, F11r, F3, Fam107b,
Fam13c, Fbxl2, Fbxo32, Fez2, Fggy, Fhit, Fhl1, Fkbp9, Fuca2, Gabarap, Gabarapl1, Gadd45g, Gfpt1, Gm12112, Gm13057, Gm13249, Gm16867, Gm21451, Gm4724, Gng8, Gns, Gpr146, Grhl1, Grina, Grn,
Gstm2, Gsto1, Hbegf, Hebp1, Heph, Hexa, Hip1, Hk1, Hspa12a, Ifitm1, Igf2r, Ip6k2, Irf2bp2, Itgb4, Itprid2, Kank1, Kif1a, Kif21a, Klc1, Klf6, Klhl9, Kremen1, Krt19, Krt7, Lama5,
Lamb3, Lamp2, Lgmn, Lrrc3, Lzts2, Man2b2, Map3k2, Mapre3, Mfsd1, Mgat4b, Micu1, Mindy2, Mospd1, Psap, Mtmr4, Mvb12b, Myh9, Myo1e, Myo1c, Naaa, Naglu, Ncald, Ncor2, Ndel1, Ndrg4, Neurl2,
Nfe2l1, Nfic, Niban1, Nlgn2, Nmnat3, Noct, Notch3, Npc2, Nrk, Nupr1, Osbpl3, Otog, P2rx4, P4ha1, Pag1, Pdk4, Pdlim4, Pdpn, Phc3, Phldb3, Phyhd1, Plin2, Plxnb2, Pmaip1, Ppm1h,
Mbp, Prr13, Psd, Ptgr3, Pttg1ip, Pygl, Pyroxd2, Rab15, Rab3il1, Rasgrp2, Rbm47, Rbms1, Rcan1, Retreg1, Rhbdd1, Rhox5, Rims2, Rin1, Rnasel, Rnaset2a, Rnf128, Rnf213, Rora, Rragc, S100a1,
Sash1, Scara5, Scn1b, Scnn1a, Septin4, Serinc5, Sgpl1, Sgsm2, Shroom3, Slc38a6, Slc40a1, Slc41a3, Slc44a2, Smim14, Snx30, Sowahb, Spag9, Sqstm1, St3gal3, Stom, Tbc1d9b, Tceanc2, Tcn2, Thsd4, Tlnrd1,
Tmem106b, Tmem175, Tmem37, Tmem63b, Tmem80, Tmprss13, Tpp1, Trim3, Tvp23b, Ubc, Ube2h, Vasn, Vezf1, Vgf, Wdfy1, Wipi1, Wnt7b, Wnt9a, Wwc2, Wwtr1, Zbtb20, Zc3hav1, Zfp575, Zfr2
